Gene list: Allantoin_A-427
Species: Homo sapiens
Database: Harmonizome dataset Tahoe Therapeutics Tahoe 100M Perturbation Atlas
Description: Allantoin perturbation in A-427 cell line (Tahoe Therapeutics)
Set type: drug perturbation
Association: gene-drug perturbation associations by differential expression of gene following drug perturbation
Measurement: gene expression by RNA-seq

Increased expression (100):
- NLGN1 (neuroligin 1)
- BIRC3 (baculoviral IAP repeat containing 3)
- CCN2 (cellular communication network factor 2)
- HSP90AA1 (heat shock protein 90 alpha family class A member 1)
- AREG (amphiregulin)
- ALDH1A1 (aldehyde dehydrogenase 1 family member A1)
- SCD (stearoyl-CoA desaturase)
- PCBP2 (poly(rC) binding protein 2)
- CELF2 (CUGBP Elav-like family member 2)
- SMC4 (structural maintenance of chromosomes 4)
- YAP1 (Yes1 associated transcriptional regulator)
- PDE4D (phosphodiesterase 4D)
- DST (dystonin)
- PTMS (parathymosin)
- EEF2 (eukaryotic translation elongation factor 2)
- EIF4G1 (eukaryotic translation initiation factor 4 gamma 1)
- PCDH7 (protocadherin 7)
- MKI67 (marker of proliferation Ki-67)
- CMIP (c-Maf inducing protein)
- RTN4 (reticulon 4)
- LUC7L3 (LUC7 like 3 pre-mRNA splicing factor)
- ERBB4 (erb-b2 receptor tyrosine kinase 4)
- SMURF2 (SMAD specific E3 ubiquitin protein ligase 2)
- TEAD1 (TEA domain transcription factor 1)
- TGM2 (transglutaminase 2)
- HUWE1 (HECT, UBA and WWE domain containing E3 ubiquitin protein ligase 1)
- WWOX (WW domain containing oxidoreductase)
- ATP5F1B (ATP synthase F1 subunit beta)
- VMP1 (vacuole membrane protein 1)
- MARCHF4 (membrane associated ring-CH-type finger 4)
- ZSWIM6 (zinc finger SWIM-type containing 6)
- GSE1 (Gse1 coiled-coil protein)
- MPG (N-methylpurine DNA glycosylase)
- SFPQ (splicing factor proline and glutamine rich)
- HSPA8 (heat shock protein family A (Hsp70) member 8)
- PABPC1 (poly(A) binding protein cytoplasmic 1)
- DCBLD2 (discoidin, CUB and LCCL domain containing 2)
- NCAPD2 (non-SMC condensin I complex subunit D2)
- KMT2D (lysine methyltransferase 2D)
- ATP11A (ATPase phospholipid transporting 11A)
- XPO1 (exportin 1)
- POTEF (POTE ankyrin domain family member F)
- OLR1 (oxidized low density lipoprotein receptor 1)
- RPL28 (ribosomal protein L28)
- PRKDC (protein kinase, DNA-activated, catalytic subunit)
- BRD4 (bromodomain containing 4)
- TPM3 (tropomyosin 3)
- ANKRD12 (ankyrin repeat domain 12)
- CCDC88A (coiled-coil and HOOK domain protein 88A)
- CCND1 (cyclin D1)
- ECT2 (epithelial cell transforming 2)
- HNRNPA1 (heterogeneous nuclear ribonucleoprotein A1)
- EIF3A (eukaryotic translation initiation factor 3 subunit A)
- HELLS (helicase, lymphoid specific)
- WNK1 (WNK lysine deficient protein kinase 1)
- SMCHD1 (structural maintenance of chromosomes flexible hinge domain containing 1)
- SEPTIN7 (septin 7)
- APLP2 (amyloid beta precursor like protein 2)
- FUS (FUS DNA/RNA binding protein)
- UAP1 (UDP-N-acetylglucosamine pyrophosphorylase 1)
- SLC2A3 (solute carrier family 2 member 3)
- DYNC1H1 (dynein cytoplasmic 1 heavy chain 1)
- PRRC2A (proline rich coiled-coil 2A)
- RPL35A (ribosomal protein L35a)
- POLR2A (RNA polymerase II subunit A)
- MMP12 (matrix metallopeptidase 12)
- EIF4A2 (eukaryotic translation initiation factor 4A2)
- IGF2BP3 (insulin like growth factor 2 mRNA binding protein 3)
- UBR4 (ubiquitin protein ligase E3 component n-recognin 4)
- SYNE2 (spectrin repeat containing nuclear envelope protein 2)
- GJA1 (gap junction protein alpha 1)
- HSP90B1 (heat shock protein 90 beta family member 1)
- CRISPLD1 (cysteine rich secretory protein LCCL domain containing 1)
- HIVEP2 (HIVEP zinc finger 2)
- EIF4G2 (eukaryotic translation initiation factor 4 gamma 2)
- RRM2 (ribonucleotide reductase regulatory subunit M2)
- KIF18B (kinesin family member 18B)
- TEAD4 (TEA domain transcription factor 4)
- ZNF638 (zinc finger protein 638)
- RPS23 (ribosomal protein S23)
- MAP3K14 (mitogen-activated protein kinase kinase kinase 14)
- AP3D1 (adaptor related protein complex 3 subunit delta 1)
- SRRM2 (serine/arginine repetitive matrix 2)
- RBM25 (RNA binding motif protein 25)
- DIAPH1 (diaphanous related formin 1)
- CCT6A (chaperonin containing TCP1 subunit 6A)
- FASN (fatty acid synthase)
- CENPE (centromere protein E)
- DNAJC5 (DnaJ heat shock protein family (Hsp40) member C5)
- CHD4 (chromodomain helicase DNA binding protein 4)
- AXIN2 (axin 2)
- ANKRD11 (ankyrin repeat domain 11)
- NR4A1 (nuclear receptor subfamily 4 group A member 1)
- RAB7A (RAB7A, member RAS oncogene family)
- EEF1A1 (eukaryotic translation elongation factor 1 alpha 1)
- NCOR2 (nuclear receptor corepressor 2)
- CENPF (centromere protein F)
- PARN (poly(A)-specific ribonuclease)
- EDARADD (EDAR associated via death domain)
- LRMDA (leucine rich melanocyte differentiation associated)

Decreased expression (100):
- GAPDH (glyceraldehyde-3-phosphate dehydrogenase)
- EHBP1 (EH domain binding protein 1)
- TPI1 (triosephosphate isomerase 1)
- RPS8 (ribosomal protein S8)
- FTL (ferritin light chain)
- TPT1 (tumor protein, translationally-controlled 1)
- RPS3 (ribosomal protein S3)
- MYL12B (myosin light chain 12B)
- RPL26 (ribosomal protein L26)
- ZNF804A (zinc finger protein 804A)
- TMSB10 (thymosin beta 10)
- ERO1A (endoplasmic reticulum oxidoreductase 1 alpha)
- JMJD1C (jumonji domain containing 1C)
- RPL12 (ribosomal protein L12)
- MYL12A (myosin light chain 12A)
- RPL37 (ribosomal protein L37)
- RPL23 (ribosomal protein L23)
- PTMA (prothymosin alpha)
- HSPA5 (heat shock protein family A (Hsp70) member 5)
- ARB2A (ARB2 cotranscriptional regulator A)
- TAS2R14 (taste 2 receptor member 14)
- ASPH (aspartate beta-hydroxylase)
- RACK1 (receptor for activated C kinase 1)
- RPS12 (ribosomal protein S12)
- NPM1 (nucleophosmin 1)
- ROBO2 (roundabout guidance receptor 2)
- RPS27A (ribosomal protein S27a)
- MED13L (mediator complex subunit 13L)
- INTS6 (integrator complex subunit 6)
- VIM (vimentin)
- NAP1L1 (nucleosome assembly protein 1 like 1)
- BIRC6 (baculoviral IAP repeat containing 6)
- ARL6IP1 (ARL6 interacting reticulophagy regulator 1)
- TOMM20 (translocase of outer mitochondrial membrane 20)
- MBD5 (methyl-CpG binding domain protein 5)
- RPLP0 (ribosomal protein lateral stalk subunit P0)
- NR2F1 (nuclear receptor subfamily 2 group F member 1)
- BCHE (butyrylcholinesterase)
- STARD4 (StAR related lipid transfer domain containing 4)
- RPS17 (ribosomal protein S17)
- CAMK2D (calcium/calmodulin dependent protein kinase II delta)
- RSL1D1 (ribosomal L1 domain containing 1)
- HMGA2 (high mobility group AT-hook 2)
- RPL9 (ribosomal protein L9)
- MGAT4C (MGAT4 family member C)
- RPL11 (ribosomal protein L11)
- CDK17 (cyclin dependent kinase 17)
- KCNQ5 (potassium voltage-gated channel subfamily Q member 5)
- EPHA5 (EPH receptor A5)
- PCDH9 (protocadherin 9)
- ZNF217 (zinc finger protein 217)
- KLF6 (KLF transcription factor 6)
- PCNP (PEST proteolytic signal containing nuclear protein)
- DPYD (dihydropyrimidine dehydrogenase)
- MTAP (methylthioadenosine phosphorylase)
- IMMP2L (inner mitochondrial membrane peptidase subunit 2)
- RPL37A (ribosomal protein L37a)
- RPS2 (ribosomal protein S2)
- VPS8 (VPS8 subunit of CORVET complex)
- CSNK1A1 (casein kinase 1 alpha 1)
- EEF1B2 (eukaryotic translation elongation factor 1 beta 2)
- RPS24 (ribosomal protein S24)
- LRRTM4 (leucine rich repeat transmembrane neuronal 4)
- IFIH1 (interferon induced with helicase C domain 1)
- KRR1 (KRR1 small subunit processome component)
- NEK7 (NIMA related kinase 7)
- GCG (glucagon)
- RPL34 (ribosomal protein L34)
- ITGB1 (integrin subunit beta 1)
- KDM3A (lysine demethylase 3A)
- TNFRSF10B (TNF receptor superfamily member 10b)
- LDHA (lactate dehydrogenase A)
- DTNA (dystrobrevin alpha)
- PHF3 (PHD finger protein 3)
- GARS1 (glycyl-tRNA synthetase 1)
- ANXA1 (annexin A1)
- P4HA1 (prolyl 4-hydroxylase subunit alpha 1)
- RPL5 (ribosomal protein L5)
- SCFD1 (sec1 family domain containing 1)
- ABI2 (abl interactor 2)
- PDCD5 (programmed cell death 5)
- MTHFD2 (methylenetetrahydrofolate dehydrogenase (NADP+ dependent) 2, methenyltetrahydrofolate cyclohydrolase)
- PICALM (phosphatidylinositol binding clathrin assembly protein)
- FSTL5 (follistatin like 5)
- NACA (nascent polypeptide associated complex subunit alpha)
- SLC38A2 (solute carrier family 38 member 2)
- RPLP1 (ribosomal protein lateral stalk subunit P1)
- LRRC23 (leucine rich repeat containing 23)
- YWHAB (tyrosine 3-monooxygenase/tryptophan 5-monooxygenase activation protein beta)
- S100A6 (S100 calcium binding protein A6)
- ANXA2 (annexin A2)
- KSR2 (kinase suppressor of ras 2)
- SYT1 (synaptotagmin 1)
- KDM4C (lysine demethylase 4C)
- CCT5 (chaperonin containing TCP1 subunit 5)
- BNIP3L (BCL2 interacting protein 3 like)
- DIP2B (DIP2 acetate--CoA ligase B (putative))
- CSDE1 (cold shock domain containing E1)
- SGCZ (sarcoglycan zeta)
- COMMD10 (COMM domain containing 10)
